MA-43-MR37_0.01uM
Homo sapiens, Harmonizome dataset NIBR DRUG-seq U2OS MoA Box Gene Expression Profiles

Dose=0.01uM (Novartis)

Set type: drug perturbation
Association: gene-drug perturbation associations by differential expression of gene following drug perturbation
Measurement: gene expression by RNA-seq

Increased expression (6):
GNAS RPS13 NLRP4 SNU13 RPS23 NME1-NME2

Decreased expression (3):
COG4 COL6A2 TMEM132A
